Silenced gene: IL11
Species: Homo sapiens
Database: CM4AI KOLF21J CRISPRi Gene Perturbation Atlas, Harmonizome

Up-regulated genes (214):
ETV7, FFAR4, FBXO47, PPY, TMEM176B, IDI2, SLC23A1, PNMA6E, WT1, FAM86B2, RAB11B, NR5A1, MAJIN, BTBD16, MYCT1, BDKRB2, XCL1, NTRK1, CDK20, NLRP5, GCNT3, GPR50, SGCG, DDO, CIMIP2C,
SPMAP1, GPRC5D, LRRC61, LRRC63, ARHGEF15, GPATCH2L, TMEM45B, TDO2, CD79A, PLOD3, ITGB7, PCDHGB2, PRAP1, UQCC4, MROH2A, DNTT, RBP4, SERPINE1, SOX1, GPR62, MAP3K7CL, C18orf54, CDC25C, PLG, CYSLTR1,
NOTCH2NLR, DNAJB13, GBX2, CA11, PPP1R14C, MRPS26, GPRASP3, FGR, TMPRSS15, SPATA25, CYP21A2, SKOR1, PAMR1, BSX, MSX2, WNK4, SNRNP200, ATP6V0D2, APOL1, GCM1, CD248, ASAH1, FAM237B, OR56A4, COL2A1,
MAP7D1, LOC124903372, LANCL3, USP26, TNMD, TENT5D, TMEM225B, OR6J1, PDE6A, EXTL1, PLIN4, HAS1, TBX21, CD19, C1QL3, ABHD1, ACSM4, C22orf31, DLX5, R3HCC1, ADORA3, SI, NSG2, CSDC2, S100A2,
GDA, TMEM176A, PTGER1, C9orf43, PROZ, EIF2B5, VCX2, TNFRSF14, AACS, GTPBP2, PNMA6F, TTLL13, NRK, C9orf152, SRGN, BDKRB1, OR52H1, SEPTIN12, OR14A16, NPFFR1, CHRNA4, VWA3B, NLRP3, MR1, OLIG1,
ARX, ITIH2, KLK14, ADAMTSL5, C1QTNF1, UBA7, RBBP8NL, CNTF, FOLR3, SCG2, ALDH8A1, PRMT1, RIMBP2, ALOX15B, CD68, ISM2, QTMAN, ADAM29, EOMES, GOLGA6A, CHRNA10, KLK15, FOSB, ESX1, OR6B1,
FRG2C, CXCL16, GLYATL1B, CTAGE9, MPO, RHOJ, TOP3A, IL16, TREH, GALNT15, ASAH2, SPINK13, RCC2, CDC5L, OSBPL3, FBXL22, IL31RA, SDR16C5, AP2A1, PNLDC1, ZNF287, KIF4B, SPHK1, SCAMP4, PROC,
SPATS1, OR52B6, IER5L, RSPH10B2, CKAP4, NOG, UNC45B, CTSO, HBA1, C7orf57, SLC28A3, TRNT1, SMIM22, CYP27B1, NLRP9, UTP11, SLC2A5, KCNF1, HSD17B13, TAL2, FPR2, UGT2B4, CA9, AMHR2, CPHXL,
MYCBPAP, LMX1A, AMN, PANO1, EFCAB3, SHISA8, CRYBA4, IL17B, PMCH, GOLGA8N, RAB40AL, SNX31, TTC9B, MAB21L2
